# (R)-Verapamil (hydrochloride)_hTERT-HPNE

Organism: Homo sapiens
Source: Harmonizome dataset Tahoe Therapeutics Tahoe 100M Perturbation Atlas
Set type: drug perturbation
Association: gene-drug perturbation associations by differential expression of gene following drug perturbation
Measurement: gene expression by RNA-seq

(R)-Verapamil (hydrochloride) perturbation in hTERT-HPNE cell line (Tahoe Therapeutics)

Increased expression (100):
INHBA, EXT1, ITGA2, HMGA2, MAP4K4, SERPINE1, NALF1, PALM2AKAP2, DCBLD2, PDE3A, CD44, FN1, LAMC1, ASPH, EGFR, MYO10, TFPI, GLIS3, PLOD2, TIMP1, FRMD4A, PDLIM5, SMAD3, WNT5A, NAV1,
NOTCH2, SPRED2, ANKRD28, SIPA1L1, RFX8, BPTF, TSC22D1, LDHA, ITGB1, HIVEP2, ARHGAP24, STC1, HIPK2, VCL, PRRC2C, APP, PTPN12, ERRFI1, PPFIBP1, ACTN1, FNDC3A, PHC2, USP34, EGR1, ARHGAP31,
MACF1, ZBTB38, IGFBP7, SLC38A2, WWTR1, RUNX1, PITPNC1, TGFBI, MAML2, RAB31, KPNA4, SPRED1, RPS4X, JARID2, MED13L, SLC4A7, NRP1, SPTBN1, LTBP1, EPAS1, LOXL2, NAA16, NUMB, HSPA8, HIF1A,
HSP90AA1, JAG1, KLF12, FOXP1, MT2A, TBC1D5, NABP1, AMOTL1, NFAT5, FLNA, EIF4G2, FLNB, FERMT2, RPS12, RPS3, ANTXR2, ATP2B4, JMJD1C, RERE, FBXL7, CD59, WLS, LHFPL2, ID3, SEPTIN11

Decreased expression (100):
- HSPA5 (heat shock protein family A (Hsp70) member 5)
- VIM (vimentin)
- HSP90B1 (heat shock protein 90 beta family member 1)
- COL6A2 (collagen type VI alpha 2 chain)
- PRKG1 (protein kinase cGMP-dependent 1)
- MMP1 (matrix metallopeptidase 1)
- ADAMTS6 (ADAM metallopeptidase with thrombospondin type 1 motif 6)
- P4HB (prolyl 4-hydroxylase subunit beta)
- COL6A3 (collagen type VI alpha 3 chain)
- MMP12 (matrix metallopeptidase 12)
- ERO1A (endoplasmic reticulum oxidoreductase 1 alpha)
- OXR1 (oxidation resistance 1)
- GOLGA4 (golgin A4)
- GAPDH (glyceraldehyde-3-phosphate dehydrogenase)
- COL6A1 (collagen type VI alpha 1 chain)
- FAM13A (family with sequence similarity 13 member A)
- ROBO2 (roundabout guidance receptor 2)
- ADM (adrenomedullin)
- KCNMA1 (potassium calcium-activated channel subfamily M alpha 1)
- FRMPD4 (FERM and PDZ domain containing 4)
- TMSB10 (thymosin beta 10)
- GBE1 (1,4-alpha-glucan branching enzyme 1)
- ADAMTS12 (ADAM metallopeptidase with thrombospondin type 1 motif 12)
- MMAB (metabolism of cobalamin associated B)
- CAVIN1 (caveolae associated protein 1)
- COL1A1 (collagen type I alpha 1 chain)
- PDIA3 (protein disulfide isomerase family A member 3)
- REV3L (REV3 like, DNA directed polymerase zeta catalytic subunit)
- CDH13 (cadherin 13)
- PAPPA (pappalysin 1)
- CANX (calnexin)
- ZCCHC7 (zinc finger CCHC-type containing 7)
- TTC3 (tetratricopeptide repeat domain 3)
- AHNAK (AHNAK nucleoprotein)
- SLC8A1 (solute carrier family 8 member A1)
- LMAN1 (lectin, mannose binding 1)
- ADAM9 (ADAM metallopeptidase domain 9)
- HERC4 (HECT and RLD domain containing E3 ubiquitin protein ligase 4)
- ADGRB3 (adhesion G protein-coupled receptor B3)
- ATP13A3 (ATPase 13A3)
- HELZ (helicase with zinc finger)
- TMEM165 (transmembrane protein 165)
- GREM1 (gremlin 1, DAN family BMP antagonist)
- PGK1 (phosphoglycerate kinase 1)
- PRRX1 (paired related homeobox 1)
- IARS1 (isoleucyl-tRNA synthetase 1)
- SEC24D (SEC24 homolog D, COPII component)
- TIMP2 (TIMP metallopeptidase inhibitor 2)
- HILPDA (hypoxia inducible lipid droplet associated)
- USP3 (ubiquitin specific peptidase 3)
- AKAP12 (A-kinase anchoring protein 12)
- FTL (ferritin light chain)
- SRP54 (signal recognition particle 54)
- HDLBP (high density lipoprotein binding protein)
- ZNF292 (zinc finger protein 292)
- FGFR1 (fibroblast growth factor receptor 1)
- AFF3 (ALF transcription elongation factor 3)
- TPM4 (tropomyosin 4)
- WSB1 (WD repeat and SOCS box containing 1)
- CALR (calreticulin)
- SEL1L (SEL1L adaptor subunit of SYVN1 ubiquitin ligase)
- OGA (O-GlcNAcase)
- ITGA1 (integrin subunit alpha 1)
- DDR2 (discoidin domain receptor tyrosine kinase 2)
- SEC61A1 (SEC61 translocon subunit alpha 1)
- NGLY1 (N-glycanase 1)
- DST (dystonin)
- RAB1A (RAB1A, member RAS oncogene family)
- TMEM263 (transmembrane protein 263)
- INSIG1 (insulin induced gene 1)
- ASAP1 (ArfGAP with SH3 domain, ankyrin repeat and PH domain 1)
- GARS1 (glycyl-tRNA synthetase 1)
- ESYT2 (extended synaptotagmin 2)
- AP3B1 (adaptor related protein complex 3 subunit beta 1)
- MYH9 (myosin heavy chain 9)
- LOC112694756 (uncharaterized LOC112694756)
- NAMPT (nicotinamide phosphoribosyltransferase)
- LCORL (ligand dependent nuclear receptor corepressor like)
- NBAS (NBAS subunit of NRZ tethering complex)
- FTH1 (ferritin heavy chain 1)
- UGCG (UDP-glucose ceramide glucosyltransferase)
- P4HA2 (prolyl 4-hydroxylase subunit alpha 2)
- UBR5 (ubiquitin protein ligase E3 component n-recognin 5)
- ENO2 (enolase 2)
- FBN1 (fibrillin 1)
- PDIA6 (protein disulfide isomerase family A member 6)
- NCKAP5 (NCK associated protein 5)
- TBC1D23 (TBC1 domain family member 23)
- VCAN (versican)
- P4HA1 (prolyl 4-hydroxylase subunit alpha 1)
- DNAJC3 (DnaJ heat shock protein family (Hsp40) member C3)
- NBEAL1 (neurobeachin like 1)
- CXCL8 (C-X-C motif chemokine ligand 8)
- SETD5 (SET domain containing 5)
- S100A6 (S100 calcium binding protein A6)
- HM13 (histocompatibility minor 13)
- RPS6 (ribosomal protein S6)
- SLC2A1 (solute carrier family 2 member 1)
- LGALS1 (galectin 1)
- SOD2 (superoxide dismutase 2)
